Gene set: CRCGN015_HEPG2_48H:J10
Species: Homo sapiens
Database: Harmonizome dataset Carcinogenome Chemical Perturbation Carcinogenicity Signatures
Description: tretinoin 100.3 um perturbation at 48 h in HEPG2 (Carcinogenome)
Set type: small molecule perturbation
Association: gene-small molecule perturbation associations by differential expression of gene following small molecule perturbation
Measurement: gene expression by L1000 assay

Increased expression (1000):
LDAF1, ETV7, PHF13, BZW2, PIK3CA, RBM15B, BARX1, TNNT1, PNMA3, CD8A, LARP6, HTR6, STYK1, FRMPD4, TAC4, SEMA7A, GPR162, SSX1, NFKBIL1, GHRH, PSG2, LDHB, SRI, NGF, TNNT3,
HDHD5, CLDN7, HSPB3, ZNG1A, KIAA0319, ELAVL4, MEAK7, RAB3A, ASXL3, TRPC6, NR1H2, TAS2R1, SLC25A4, CABP2, SACK1E, LGI2, SDK2, ARHGAP22, TUSC3, TRPV6, KCNJ6, HOXB3, FGD1, B3GNT4, CELA2B,
BTBD8, LFNG, GUCY1B1, EID1, RTL8A, FAM3C, FRRS1L, GNG3, GIPR, REM1, IL1RAPL1, TRPC4, LDOC1, CACNB3, SSBP2, CCDC71, KCNA1, KIAA0513, ATRNL1, ZNF74, PDE1B, SCN2A, SLC2A4, CPLX3, DGKB,
CACNG2, DUSP28, PTP4A3, CNTNAP2, MYBPH, PSG7, TRIM11, PRSS23, NAMPT, FUT1, PFKM, IL12A, AIPL1, ADGRD2, PLA2G7, ADAMTS8, PEX5L, NEB, CYP2A13, IQSEC2, PRRG2, TCAP, NXPH4, ATP8B3, RBFOX2,
CACNG3, PTPRN, H2BC12, ITGA8, SSTR3, CIBAR1, OPRD1, KLK1, HIC1, IL1B, ARMCX4, MYO3A, TRIP6, GPR132, VASP, CDH8, IGFBP3, HPGD, HDGFL3, CIAO3, FFAR3, PITX3, FGF5, ZNF34, EYA3,
KRT9, TLR1, CHD6, CNGA1, KIF25, CTSZ, BEST2, KISS1, PLA2G2F, PSG5, PRKCE, PRDM1, SHOX2, DRD1, GFRA4, PRKCG, NEURL1, PLD3, SNCB, TAS2R4, CCL7, OBP2A, EPN3, INSL5, DRD5,
MPIG6B, CNKSR2, SECTM1, GCNT4, RHBDL1, NCS1, IAPP, CRYBA2, TMEM265, GJA9, TAB1, CDH9, CDK5, IDO1, CNPY4, CCDC169-SOHLH2, SLC8A2, TCEA2, PRSS16, ZNF350, NYX, AP3M2, SEPTIN5, CALHM2, HRH2,
AOAH, TEX11, CCT8L2, CAMK2B, GHR, OPN1MW3, APOL5, LRTM1, OTOR, EFNA2, RBPJL, RARG, STOML1, RIPPLY3, DTX2, VENTX, PVRIG, SRPK3, IFNW1, RIMBP2, NALF1, ZNF415, PSG4, DNAJC17, DENND2A,
IGSF6, FABP2, FEZF2, TAAR5, ELL, DOC2A, SLC15A3, ADRA2B, KCNH1, PAQR5, IL15RA, PCLO, FAM90A1, INPP4B, A4GALT, CFAP43, XCR1, RBM23, KRT32, STAT4, GABRG2, NCR3, KLF8, ETV2, PRRG4,
PROCR, GRM5, STIMATE, MTMR10, KCNS3, BBC3, CALB2, ASIC4, NMBR, ARL4D, GPR68, OR5I1, PNMA8A, TBX4, GABRA1, ENTPD2, TEF, RDH8, FOXG1, MAGEC3, ASIC2, OTUB1, ANKRD34C, ZFP2, NHERF2,
NCR1, PRKAG2, ARL4C, H2BC17, CSRNP3, CDC50B, NIBAN1, JHY, HERC3, SNAP91, CSN1S1, CRYGA, MMP28, NRXN3, AMPD1, ZFP36, DUSP4, KCNQ4, APOBEC3G, MYF5, NPHP1, HCRTR1, OR10H3, GCG, OBP2B,
PTAFR, CRYGB, MORN1, ZNF214, HPCAL4, IFNAR1, PDE6B, SH3GLB2, APOBR, FKBPL, SLC30A4, RAB40A, CYSLTR2, HSFX2, PDZD7, CASP5, TMEM40, TLR3, FLNC, BCAT2, CASS4, CAB39L, SOX15, OR12D3, PTPN4,
CACNB1, UNC13A, TRHDE, TPPP, ARMC7, TUBA4B, HAND2, PRMT8, CEP15, TBX5, TANC2, TNIP3, SCNN1A, PGM5, PHF24, TCP10L, ALX3, ANKS1B, PDE12, ATP1B4, KIF24, PICK1, IRF6, GH2, GPRC5D,
TMSB4Y, CLUL1, ARPIN-AP3S2, LIN7B, CYB561, ADGRL1, KCNJ5, VRTN, GLRB, EXOC6B, CD81, MAPRE3, BSN, MYL2, ALOXE3, SIGLEC8, TAS2R3, CAMK1D, ETV3, ACTL6B, SLC22A14, LINC02854, TDRKH, NPPA, IQCC,
KRT83, PCDHGA1, RYR2, CD9, TRIM49B, CEMP1, NIPAL3, HSPB1, SYNGAP1, BCL2L10, VPS50, RAB27B, ZNF205, CLDN8, TAGLN3, BTBD2, ATP11B, GJA3, GABRA4, PMM1, DSE, KCNB1, TUBA3C, MRM1, CPNE7,
PSENEN, PNLIPRP1, HOXB2, FAAP20, KCNQ3, ELAVL3, OVOL3, TAS2R9, NDUFAF5, KLK5, HRK, IMPG1, TCF15, PAX4, COX6A2, CYTH4, AKAP6, SERPINB2, MUC3B, CHRND, TRPM8, PROP1, PCDHGA10, CRHR2, SPINT1,
SMPDL3B, EML2, CCDC33, GRM7, MAGEA8, KCNC4, IL13, ADGRE5, ICAM5, EFNB3, ACVRL1, CAV1, PTPN7, POU3F4, AVPR2, EHF, CALY, KLHL41, IL5, RRAS, CWH43, KCNA10, IL23A, INS, B3GALT2,
NIT1, GHSR, ALDH1A3, SLC52A1, CNTFR, DLGAP2, GPR27, E4F1, MCHR1, RAC2, MYH15, KIF26B, TMEM158, MAP7, MLNR, DIRAS2, GNAO1, TNFSF9, PGAP4, GPR15, TRMT61A, TIPRL, ADGRF1, ZNF215, CYP11B2,
GJB5, CEND1, PRKAR2B, LMAN1L, EFHD2, NFIX, SULT4A1, PRDM9, STXBP5L, CABP1, SPOCK3, SLC17A7, SSTR4, ST6GALNAC2, EPS8L1, OR1E1, ANKRD2, WRNIP1, TMEM35A, GRPR, AMN, CASP1, CASQ1, CLDN9, GPC1,
CD101, CRX, SPEG, PPIL6, RAX, ZNF155, LOC102725023, CRYBB1, HECW1, A4GNT, GUCA2B, METTL2A, TFAP2A, INA, KIR3DL1, MEF2C, PI15, RPS6KA4, SAMD14, EGR4, IL1A, MMP9, DNASE1L2, GUCY2F, SPTB,
ZNF154, RNF17, FGF23, DYNC2H1, RLN2, MLLT1, COTL1, MAP2K1, EVC, HTR1E, TP73, OR3A2, GPR63, GPR85, ZNF35, OR11A1, ATP2A1, PSG3, DYRK1B, XIAP, GRIN2B, SPRYD7, HCN4, ST7L, H2BC11,
ADAP2, CRYBA4, ASCL3, ST6GALNAC5, GRAP2, SYNPO2L, CAMK1G, GPRIN1, PRKG1, H2BC21, ZNF804A, AMHR2, ATP6V1F, LRRC49, AK5, P4HTM, NPVF, UPP1, MYH8, BAD, TMEM59L, OCM2, WNT7B, FJX1, IFNA5,
FOXB1, GJA5, MAPK11, BACE2, TSKS, B3GALT5, HROB, ADGRB1, NAA11, ZDHHC13, TSHB, GPR31, HPGDS, CABP5, HMX1, MSRA, PTMS, KRTAP2-3, TAS2R16, MYL3, FABP6, SLC9A3, EGF, DNAL4, MGAM2,
POU1F1, SCN2B, PIK3R5, TPM2, PCDHA6, MYL11, DUSP21, STAC, ST8SIA5, CHRM5, UBE2L6, CFAP69, DNAH6, HHLA1, GRK1, DMPK, ADAM30, AGTR2, PTGDR2, BMP5, WNT2, TRPM2, DOK2, B3GALT1, H2BC3,
PLEKHH3, DNAJB5, SNPH, KLRF1, RAD21L1, MYOZ1, CEP41, PHYHIP, THEMIS2, BCAS4, SYP, IFT54, DOC2B, CD22, ADCY10, KRT3, SLN, DNAI4, MUC1, SPINT2, CHRNA1, PEX7, NECTIN1, ZNF287, GPR32,
GPR25, KIR2DS4, IL25, FSHR, BTC, TTLL7, TAS2R13, GABRD, DHPS, SLFN12, NDST4, ADRA1B, HLA-DRA, NFKBIE, GNG12, ZNF613, PYHIN1, ZNF132, STARD5, MSH4, ARHGDIG, EXD3, MEST, OTUD7B, MASP1,
GEMIN8, AHCYL2, PAX9, POM121L2, IL12RB1, AKAP5, FCGR3B, KCNG1, GNB3, ARMCX5-GPRASP2, WNT7A, CCRL2, MYBPC2, PSG6, SCN3B, RARB, COL5A2, KCNK1, PPP2R5B, CLDN4, TREM2, S100A14, VN1R1, WNT6, GLI2,
VSX1, AQP8, TPSD1, CDC42EP2, UGT1A8, CDK5R2, POU6F2, CNGB1, CCDC177, MROH9, GTPBP10, SIGLEC9, FAM131B, NUDT11, LAMB4, MMP27, FASLG, GPR87, MAGIX, ZNF345, SPACA1, ATG10, PRKN, PPFIA4, PITPNM3,
OR7E24, ESRRA, ADAMTS7, ONECUT1, CHRNE, ADCY2, ADAM15, ACTL8, EFNA5, USH2A, AMELY, BRME1, TRAPPC6A, CACNA1C, IQSEC3, VCY1B, ASMT, FSCN2, PIGR, PRSS50, ATP6V1G2, PCDHGB5, AGPAT4, GNAT1, CAMK2A,
CDKN2A, NKX2-5, ARHGEF9, IFT140, CLEC5A, ATP2B3, KCNV1, IL37, B3GALT4, PURG, PSG9, HOXB8, FAM135A, CINP, CDCP1, CKM, DFFA, ZNF671, EPHA5, CT55, HUNK, GPR22, UCP3, SLC39A2, PLCH2,
CSHL1, FOXP3, TUBA8, OR3A1, ZNF221, ZBTB7A, PILRA, RGS2, RXFP3, ARHGAP8, TAS2R7, TACR2, FBXW7, PTK2B, IRF1, MC5R, EXPH5, NOTCH1, EXTL1, CCDC121, ADRB2, CD300C, KHDC1L, DNAJC28, KIAA1614,
TYW2, CHRNA10, KRTAP9-9, CRYBG2, MMP23B, GJB4, NHERF4, PARD6A, DNM1, OR7C1, LINC02210-CRHR1, SSX3, CAPN1, TNNC2, MOXD1, GP5, LOXL1, LBX1, PADI3, CA7, PYY, HOMER3, GABARAPL1, CASR, H2AC25,
SIGLEC7, DCC, PDE4A, KLK15, SYPL1, ENTPD3, TMEM143, SYT13, OR2H2, NPY4R2, RFPL1, MYH2, VPS37C, FKBP8, CELF3, JPH2, TMPRSS2, PRRG3, FRMD1, PRDM12, CHST4, DIO3, PLCH1, RAB43, OAZ2,
HIGD1B, GLRA3, CTRC, POMC, ATP2C1, SPTBN2, SERPINI2, EMP1, FBXL7, KLK14, TBX6, OR1D2, GJA8, DIAPH3, BMP15, PNLIPRP2, APOL3, TEX15, SPANXB1, S1PR5, HTR2A, HDAC9, RASA2, KNL1, ADCYAP1,
TIGD6, SLC12A9, FGL2, FPR3, IKZF1, CCDC144A, TOMM40, ADRB1, MMP2, GRIN2A, NEUROG3, PRX, BMP8B, RIC3, CCDC28B, C1QA, SPIN2A, PTGIR, GIPC1, SCN4A, SIGLEC6, GABRA3, FAM131A, GRIK3, MC3R,
PHEX, SPAG8, HOXD11, OLFML1, GPR75, JPH3, MTMR7, FAT2, CLDN3, CARD14, RIN2, NTRK1, PRH1-TAS2R14, WDR70, FXYD3, RBFOX1, RNF122, HOXA2, KRT6A, MYOD1, TSPAN2, NXPH3, CDKL1, MDFI, ZNF254,
ADRA1A, IFNA1, GRIA3, CIB2, ST14, FSHB, SCARF1, CYP26A1, OR1D4, ZBTB7C, EFR3B, P3H2, SOX14, SLC7A4, PADI1, DLGAP1, CSDC2, IL1RAPL2, CD160, NOX3, AJAP1, RTN3, SSX4B, TBCEL, OR2B2,
ARHGEF5, SERPINB7, DPYD, BMP10, NRGN, OR7A10, PLA2G1B, MSR1, HOXA10, ATG7, RIN1, TMEM8B, RNASEL, SLC24A4, MYCL, ZNF365, MYBPC3, CLPS, ABHD8, CD80, AANAT, FUZ, BSCL2, OR2J3, ACSM1,
FGF7, SLC49A3, TNFRSF17, PEA15, ZNF234, ARMC9, RHBDF1, MSTN, MAPK10, MECR, TUBB6, RORC, OR10J1, APBB1, CYP7B1, UBE2H, SPICE1, KCNB2, VGLL3, ZNF750, MARK1, RAB6B, AP1S1, AMBN, CSF1,
CD247, PDE6A, SIRT4, GLRA1, CTSD, MLF1, SLAMF7, EHD2, NKX6-1, CMKLR1, NIPSNAP3B, OR2B6, TRAPPC14, ACTR3B, SLAMF8, TRDN, ELOA2, RPS6KA6, SLC25A30, TRIM36, BUB1B, GFM1, KRT24, LLGL1, ING4

Decreased expression (1000):
APOH, ANXA5, HMGA2, ALDH1A1, RHOB, S100P, AMBP, IL17RB, AHSG, LYRM1, CRYZ, SLC5A6, APOA2, RBP4, SERPINC1, ETFB, APOB, ITIH2, A1CF, HPD, AGMAT, CNDP2, CEBPA, C5, HSD17B11,
EML4, IGF2BP2, CXADR, ASGR2, APOC3, SKIC2, ORM1, SESN1, ZC3H7A, ADI1, COL9A3, APOA1, PROM1, CPB2, PSMG1, SEC23A, PPP2R3C, HADHB, NCK2, APOM, RPS4Y1, ORM2, OXA1L, PLK1, TBP,
ASGR1, APOE, ABCG5, SULT1A2, F5, CDK4, SERPINA7, PLIN2, PFAS, OSBPL9, LPGAT1, HSPA5, IGFBP1, ABCC2, PRCP, ACOD1, ASPSCR1, DDX5, FABP1, SCAND1, POLR3E, MAP4K4, FBF1, GPC3, SERPIND1,
LYZ, TRAM2, TXLNA, VIL1, WDR43, ODAM, FGA, PROS1, APOC1, CHPT1, KIFBP, CDKN1B, HACD2, OSBPL11, MTTP, SAA4, RPN2, ZDHHC6, FGG, QPRT, RELN, TXNDC9, NCOA6, ID2, PIPOX,
SEC31A, HLF, ZNF189, MAT1A, COG2, ITIH3, NLRP4, FASTKD5, IDE, DHRS2, DUSP9, IGF2, PUM2, SHCBP1, ASXL2, CHMP4B, ABCB6, PREB, PEBP1, ANP32B, CHKA, TOB1, C4BPB, ECHS1, CFI,
SSUH2, HSD17B7, TM9SF2, HERPUD1, MEX3C, SLC25A13, SULT2A1, VAT1, ATRAID, NPIPB5, TM4SF5, DENND10, FDFT1, NAGPA, UROS, MBNL3, SLC17A9, GCSH, TFB1M, MTG1, MTO1, CPNE1, NCOA4, SMIM10L1, PDF,
OGFOD1, FKBP3, SPAST, ATP7B, TRAPPC12, RPS6KA3, SNRPG, SOAT2, MARCHF7, IPO4, RAB4A, MMD, IFT52, SLC25A2, ALDH18A1, ERLIN1, TRIM26, PALB2, IBTK, UBP1, FGB, ATP5F1E, WAPL, VTN, WDR12,
ATIC, TOR1AIP2, DDX19A, A2M, RSAD1, HADHA, GMDS, SEC23IP, STAMBP, RCOR3, GIPC2, C4A, BRD7, GTF2E1, NUP43, YTHDF1, GAA, SPHK1, P3H1, NGRN, UPF3A, FXN, CTNNAL1, NUP93, HEATR1,
NPC1L1, SLC7A6, IARS2, AAR2, ACY1, FGL1, CDR2, PTCD3, KIF14, SLC47A1, PECR, TARBP1, MEMO1, PRPSAP1, MRPL3, SERPINA3, EXOSC8, CEP43, DNAJC9, LCMT2, TESC, ARID3A, RPN1, GAS2, RPS27L,
DCPH1, TDP1, TF, KHDC4, TRPC4AP, KANSL1, PCYT2, CTDSP1, USP6NL, ENOPH1, TTC31, AKIRIN1, PABPC3, PARN, TSNAX, PIEZO2, DDB2, JADE1, HGD, IDH1, STAT3, VPS54, CHSY1, ANAPC1, RABEPK,
COX15, ZBTB24, PAAF1, DCXR, PDZK1, FAM168B, UBE4A, ZNF200, CASP7, SCAF8, SSR1, ARL6IP1, NACC2, ATP5F1A, PARP4, MCUR1, NDUFAB1, TRIM24, LCAT, DNAJC10, ECHDC1, MCM3, TAF11, ASCC3, RPS27,
ACOT2, HS2ST1, CTSA, ATAD2B, ASF1A, DCTN5, DHRS4, XPO1, JRKL, HHEX, TMA7, PCBD1, SRSF2, UBFD1, F7, AXIN1, RPS13, BZW1, CLOCK, RNASE7, QDPR, C3, SNX5, LBR, B4GAT1,
PSME2, VPS35, THAP11, PM20D1, MTR, TMEM184C, PCCB, AIMP1, RPS27A, IQGAP2, DHCR24, XPNPEP1, XPO6, SERINC5, E2F6, FBXO7, ABAT, PPM1D, RPS26, LANCL1, HNRNPK, RPP38, RPRD2, ARFGEF2, PNPO,
DDX56, ZNF512B, PDIA6, MGST2, KIF2C, AGBL5, EBNA1BP2, LRPPRC, ASAP1, USP1, ARGLU1, TIA1, CRLF1, PCK2, LYSET, GMPPA, NR0B2, TUBD1, ALDH4A1, GCFC2, METTL9, ZMYND11, RPS15A, RBBP6, ROCK2,
CPPED1, MRPL33, LOC124907837, YWHAB, TGFBR2, ISOC1, SERPINA1, PROX1, EPM2AIP1, SERPINA10, NT5C2, CTPS2, ZZZ3, FKBP10, THUMPD1, CRYL1, RETSAT, NOLC1, MRPL19, INPP5A, POGLUT1, ARL5A, BOLA2B, SOBP, SLC19A2,
PIK3C2A, BCAS3, TPX2, WDR11, NDUFB1, SCML1, FOXRED2, DONSON, CNOT9, CD302, SRPRB, TIGAR, VDAC2, BST2, VPS26A, RHOBTB1, RNASE4, SMNDC1, ATMIN, PAH, CRTC3, SLC2A8, DHCR7, RWDD3, ADGRG6,
GUF1, IST1, MED23, TXNDC5, FAM53C, MRPL46, ASDURF, MTPAP, MZT2A, ZNF443, BMP4, ORC6, TBC1D4, DPH2, POGLUT2, MAN1A1, CA5A, MSMO1, FNBP4, IKZF5, UBR7, GLT8D1, FER, SPATA20, AIMP2,
ASCC1, RNF220, CETN3, MTARC1, FLNA, ATP1A4, MATN3, EIF2B4, PDE3B, SAP130, MBL2, RNF114, WDR6, NEK3, ATOX1, TKFC, UGT2B28, TMEM214, SORL1, AREL1, DDX1, MDN1, SLC35H1, MMS19, GTF3C2,
TMCC1, LMAN2L, SCML2, ANKRD10, PHKB, MDC1, SLC35D2, CPVL, UAP1L1, TLE1, TMT1A, MALT1, NHERF1, CCDC6, HNRNPM, FAM222B, RMND1, TTF2, RMDN1, GOLGA8A, PSME1, ZC3H4, RBM12, CYP1A1, CMPK1,
RIOK2, FOXK2, CNRIP1, SLC43A1, RDH14, CSE1L, ABCD3, RABGGTB, CAPN7, HNRNPA2B1, ATG9A, ABCB4, SCD, ASAH1, NDC1, SNF8, SPOP, SLC9B2, LSM5, RAB5IF, MPC1, NFU1, PROSER1, SEC24A, ELOVL2,
NCOA3, GLDC, SLC27A2, NSMCE4A, SEPTIN2, SERPINF1, DSN1, MZT2B, CEMIP2, RPL27A, SLC30A10, RIOX2, GPX2, POLR2D, DOCK1, SNRPB2, GOLGA1, RBM39, CIRBP, PLAC8, EMC8, ZNF556, GYG2, SEC16A, TSPYL4,
PYCR1, RPL36AL, AGAP4, RPLP1, YIF1A, MAOB, ZHX2, PIGG, AKAP11, NEDD9, ABCF3, CPNE2, P3H4, FCHSD2, RNF144A, PMS1, GIGYF2, FAM169A, SMC6, LIN7A, PON2, SEC61B, PLEKHB1, LOC128125822, RALGAPB,
USP22, P4HB, TOE1, ADH6, ANG, PRMT5, BBIP1, AKR7A2, CCNJ, RPS17, CYP20A1, G3BP1, ABCE1, RPS25, DENND5A, CENPA, PHF10, TATDN2, PDXDC1, ZNF518A, DDX46, SDR39U1, ACACB, GOLPH3, HNRNPD,
CHD1L, SIRAL2, SERPINF2, SERBP1, ARCN1, KIN, CBFB, DMAC2L, RPIA, ANKRD40, SEPTIN6, DAAM1, CCDC85C, LRP5, RPL37, PTTG1IP, SHOC2, ESF1, YTHDC1, DGKD, ALAD, CSK, PNN, ZBTB11, WDR59,
PEX3, LRRC20, PDLIM1, ADGRA3, CD99, ABCC6, SLC16A6, GORASP2, SEC61A1, SETD5, SH3D19, RFWD3, GDF7, DCLRE1C, GK, SUPT16H, C1GALT1, TTI1, STX16, LIPT1, NUP210, ZBTB35, CCT3, SMPD4, ZXDC,
PDCD11, RPL39, HSD17B12, DYNLRB1, ISCU, ASH2L, AP1G1, PDE8A, STAU1, CASP6, MTIF2, HMGN1, FKTN, SLC2A2, TNFRSF10B, GNPAT, NFIL3, CNIH1, CMC2, SPTAN1, RTRAF, KHK, OXSM, UBIAD1, METTL17,
TRIM33, SEPHS2, NUS1, HMG20A, ANXA7, SLC39A6, SEPHS1, CSTF1, GPX7, ANKRD44, PNO1, COPB1, LARP1, CNNM3, WDCP, DKK1, DARS1, SNX4, PGC, ID1, EXOSC10, EHBP1, BABAM2, TRAPPC2L, PRPSAP2,
TCERG1, SLC41A3, PDIA5, MTCH2, LYRM2, RBM6, USP11, CSP2, NOL7, H3-3A, ALG11, DNMT3B, FTO, XPOT, RLIM, SRP54, NAE1, CCNG1, DLK1, NUBPL, PPP6C, UGGT2, TSPYL1, PRPF4, GFUS,
VPS4B, CSGALNACT1, CDH2, HNRNPDL, GPBP1L1, ZNF266, SHMT1, BRD3, MARF1, NEK4, MCM10, NUBP2, U2SURP, URB2, AGFG1, SLC39A14, ACIN1, ATG13, SMYD5, TOR1AIP1, TRIAP1, SS18L1, ERI2, NUP160, SMG8,
TENT5A, TTC28, HEATR3, GEMIN2, POLDIP2, PDZD8, REV1, PRKD3, ALG8, TGIF2, SIAH2, SOAT1, AGL, GNG5, RPL30, UBE2E3, SP3, NFKBIA, HYOU1, PSMB1, UNKL, CERS2, PEG3, TCF12, CHUK,
AP5S1, XYLT2, CIDEB, ATP13A1, CTR9, COASY, HOMER1, ELMO2, TUBGCP3, KCTD3, CRY1, MPHOSPH10, TMEM177, KMT5B, TGFBR3, GOLGA8N, GATA4, EIF3CL, STK25, ADD3, ASXL1, RPL23A, GOLGA6L9, MAGT1, GALT,
ENTR1, KRABD4, ATP5PD, ANKRD17, ABCB1, BCAS2, NDUFC1, VMP1, MPV17, ZMAT3, TJP2, ANGPTL8, FOXN3, ACTMAP, PPFIA1, TRMT61B, CLTC, CARHSP1, SGPL1, SMAD2, SLC4A1AP, MRPL39, SF3B5, DDX42, PRKRA,
MGAT4A, RETREG2, ASTE1, NISCH, QARS1, BHMT2, PHOSPHO2-KLHL23, CCND1, TMEM135, PRPS2, PAXBP1, LIME1, STARD7, SAC3D1, RPS3A, GRID1, CARMIL1, ACSS3, CYTH1, KIF1B, AGO2, DCLRE1A, PCBP1, XRCC5, SNX1,
ZSCAN5A, MIS12, GGA2, SH3BP4, MIDEAS, CYP27A1, KPNA2, GGT5, PGM3, FNDC3A, CERS1, LAPTM4A, DENND4B, CPSF6, UCKL1, RPA3, MRPS31, IVD, AURKA, SACS, RPP30, SPTLC1, SERINC1, MARCKSL1, ETV4,
SPC25, IGSF1, MTFR1, SLC9A8, TP53, MPZL1, TFF1, RPS7, FLVCR2, RPL32, TRIM37, TBCE, TCTN3, MARCHF8, ATP6V1G1, MTMR4, DNAJC12, SLC37A4, FBXW4, EBAG9, SAE1, THYN1, GGH, SNRNP27, NINL,
SLC30A1, NIP7, SRSF3, COX5A, BUB3, RPS29, COG7, DYNLL1, PANK2, STK4, MLH1, RBM14-RBM4, SIGMAR1, TMEM33, RPL21, NINJ1, RPS2, POLA1, DPP3, HNRNPU, GALNT2, MRPL23, NCOA1, YTHDC2, KANK1,
ACSL3, ARMCX6, CEP63, ARFGAP2, SLC20A1, ZC3H14, TIMM10B, GPX3, EHHADH, INPP5F, SCCPDH, ATP5ME, REV3L, HMGN3, USP24, PLIN3, RPLP0, CENPN, ESD, KPNA3, FBXO2, FAM8A1, HNRNPA3, TAF1D, DCUN1D1,
ACTG1, ATP6V0E2, SUPT20H, ANP32E, HSDL2, RPS15, MGA, GFPT1, CBX3, MTUS1, HACD1, TAGLN, ASAP2, CHURC1-FNTB, MTMR2, RPS12, PHACTR4, SOX9, NSMF, ZWILCH, TOMM34, CDCA3, AKAP17A, CCDC93, HAT1,
USP7, NFS1, PRNP, RDH11, TRIP12, GCA, NUP98, NUDT9, EIF4EBP1, LGR5, CAND1, HNRNPF, SLIRP, CHMP6, PHKA2, STOM, CYB5B, BLMH, REEP4, LAMC1, TBC1D16, RALY, SF3A3, COCH, HSPE1,
PIGZ, AKR1D1, RPS23, NUDT21, NDUFS5, SLF2, TMX1, DHTKD1, NFATC2IP, REXO4, PSPC1, MRPS16, OXLD1, AGO1, CLCN5, SORD, PPP1R8, APPBP2, WDR33, SMYD2, IL13RA1, SLC22A5, ATP5MC3, IFT88, COMMD1
